Organism: Homo sapiens
Source: Harmonizome dataset LINCS L1000 CMAP Signatures of Differentially Expressed Genes for Small Molecules
Set type: small molecule perturbation
Association: gene-small molecule associations by differential expression of gene following small molecule perturbation
Measurement: gene expression by L1000 assay

Increased expression (16):
1060P11.3, AQP3, CD59, CRISPLD2, DDX3Y, EFNB2, GREB1, HERPUD1, LDLR, LRBA, MAP7, MLF1, RAPGEF2, SFRP4, TCIM, TTC3

Decreased expression (24):
RBP4, CLEC2B, MMP12, FABP4, NID1, ADH1B, SPINK1, FN1, GREM1, TIMP3, SUPV3L1, CCND2, ACD, PEG10, HTRA1, CHAC1, ACKR3, CD52, XIST, DUOX2, CPA3, NCAM1, FHL1, A2M

Gene list: BRD-A68723818_-666_MCF7_6.0_h_10.0_um
